Organism: Homo sapiens
Source: Enrichr library RNA-Seq Disease Gene and Drug Signatures from GEO
Set type: genes differentially expressed between conditions of a GEO RNA-seq study
Resource: http://www.ncbi.nlm.nih.gov/geo/

Up-regulated or higher (497):
AC004556, AC010970, ACSL5, ADA, ADM, AIF1, AIFM2, AKR1B1, AKR1C1, AKR1C2, ALCAM, ANXA1, ANXA11, APOC1, APOL2, APOL6, AQP9, ARAP1, ARID5A, ARL6IP4, ATF3, ATF4, ATOX1, ATP5F1D, ATP5F1E,
ATP5ME, ATP5MF, ATP5MJ, ATP6V1B2, AURKAIP1, BAALC, BAG1, BASP1, BATF, BCAP31, BCL2A1, BHLHE40, BIRC3, BST2, BTG1, C1orf122, CALM1, CAPNS1, CARD16, CASP1, CASP4, CCL1, CCL15, CCL18, CCL2,
CCL20, CCL22, CCL3, CCL3L1, CCL3L3, CCL4, CCL5, CCL7, CCL8, CCR1, CCR5, CCR7, CCRL2, CD274, CD300E, CD40, CD44, CD52, CD63, CD83, CDC37, CDK5RAP2, CDKN1A, CFLAR, CHI3L1,
CHMP4B, CIRSR, CISH, CKB, CLEC4E, CMPK2, COX4I1, COX6B1, COXFA4L3, CSF1, CSF2, CSF2RA, CSF3, CST3, CSTB, CTB-63M22, CTC-260F20, CTD-2192J16, CTSL, CXCL1, CXCL10, CXCL2, CXCL3, CXCL5, CXCL8,
CYBA, CYP27B1, DBI, DNAAF1, DNAJC3, DPP7, DPYSL3, DTX3L, DUSP1, DUSP5, DYNLRB1, EAF1, EDF1, EEF1D, EHD1, EIF1, EIF3CL, EIF3G, EIF3K, EIF4A1, EIF5B, ELOB, EMILIN1, EMP3, EREG,
ETS2, F3, FAM50A, FAU, FCGR2A, FGR, FNIP2, FTH1, FXYD5, G0S2, GABARAP, GADD45B, GADD45G, GADD45GIP1, GAL, GAPDH, GBP1, GBP2, GJB2, GK, GLA, GLIPR2, GLUL, GM2A, GMFG,
GPAT4, GRAMD1A, GRINA, GSTO1, H3-3B, HBEGF, HCST, HELZ2, HLA-B, HLA-E, HLA-F, HLX, HM13, ICAM1, IDO1, IER3, IFI16, IFI27L2, IFI35, IFI44, IFIH1, IFIT1, IFIT2, IFIT3, IGSF6,
IL10, IL15RA, IL1A, IL1RN, IL2RA, IL3RA, IL4R, IL6, IL7R, INHBA, INSIG1, IRF1, IRF7, ISG15, ITGAX, ITGB8, IVNS1ABP, JAK3, JSRP1, JUN, KCNN4, KDM6B, KLF6, KMO, KYNU,
LAMTOR4, LCP2, LGALS1, LGALS3, LGALS8, LGALS9, LIF, LILRB1, LILRB2, LILRB3, LILRB4, LIMK2, LITAF, LSS, MAP2K2, MAP2K3, MAPKAPK2, MARCO, MATK, MCRIP2, METRNL, MFSD12, MFSD2A, MGAT1, MICAL1,
MICALL1, MIF, MMACHC, MMP1, MMP19, MMP7, MMP9, MPZL1, MRC1, MRNIP, MRPS6, MSC, MT-CO2, MT1E, MT1F, MT1G, MT1H, MT1M, MT1X, MT2A, MTND1P23, MTRNR2L1, MTRNR2L10, MTRNR2L11, MTRNR2L12,
MTRNR2L6, MTRNR2L8, MVP, MX1, MX2, MXD1, MYL6, MYO1G, MZT2B, NABP1, NAMPT, NAMPTP1, NANS, NAPA, NBN, NCF2, NCS1, NDRG1, NDUFA13, NDUFA3, NDUFB9, NDUFS5, NDUFS6, NDUFS8, NFKB2,
NFKBIA, NIPAL4, NPC1, NPIPB5, OAS1, OAS2, OAS3, OASL, OGFRL1, OPTN, OSM, P2RX4, P2RX7, PALM2AKAP2, PARP12, PARP14, PARP9, PDE4DIP, PDGFB, PET100, PFDN5, PFKFB3, PIM1, PIM3, PLA2G7,
PLAU, PLAUR, PLEKHO1, PLK3, PLSCR1, PML, PMP22, PPARD, PPBP, PPIA, PPP1R15A, PRDX1, PSMB10, PSMB3, PSMC1, PSME2, PTGS2, PTPN2, RAB13, RAB20, RAC2, RACK1, RALA, RASSF4, RBM17,
RFTN1, RGCC, RGS1, RHBDF2, RHOC, RHOF, RIGI, RIPK2, RNASE1, RNASEK-C17orf49, RNF213, RP11-231C14, RPL10, RPL10A, RPL11, RPL12, RPL13, RPL13A, RPL14, RPL17, RPL18, RPL18A, RPL19, RPL21, RPL23,
RPL23A, RPL24, RPL26, RPL27, RPL27A, RPL28, RPL29, RPL3, RPL31, RPL32, RPL34, RPL35, RPL35A, RPL36, RPL36A, RPL36A-HNRNPH2, RPL36AL, RPL37, RPL37A, RPL38, RPL39, RPL3P4, RPL4, RPL41, RPL5,
RPL8, RPL9, RPLP0, RPLP1, RPLP2, RPS10, RPS11, RPS14, RPS15, RPS16, RPS17, RPS19, RPS20, RPS21, RPS24, RPS25, RPS26, RPS27, RPS27A, RPS28, RPS29, RPS3, RPS3A, RPS4X, RPS5,
RPS6, RPS7, RPS8, RPS9, RPSA, RRP1, RRP7A, RSAD2, RUNX1, S100A10, S100A11, S100A4, S100A6, SAMD9L, SCG5, SDC4, SEMA6B, SERF2, SERPINB2, SGK1, SH3BGRL3, SH3BP5, SLAMF1, SLAMF7, SLC11A1,
SLC2A3, SLC2A6, SLC43A3, SLC7A11, SLCO4A1, SMIM3, SMOX, SMS, SNRPD2, SNX22, SNX8, SNX9, SOCS3, SOD2, SORBS3, SPHK1, SQOR, SSTR2, STAT1, STAT2, STAT4, STAT5A, STOM, STX4, TALDO1,
TAP1, TAPBP, TBC1D2, TCIRG1, TFRC, TM4SF1, TMEM140, TMSB10, TNF, TNFAIP3, TNFAIP6, TNFRSF14, TNFRSF18, TNFRSF1B, TNFRSF4, TNFSF9, TNIP1, TNIP3, TPI1, TPSAB1, TPSB2, TRAF1, TRIM25, TRIP10, TSC22D1,
TSPAN33, TXN, TYMP, UBA52, UBC, UBE2L3, UBE2L6, UBXN11, UGCG, UPP1, UQCR11, UQCRB, USP12, VAC14, VAV1, VDR, VOPP1, WARS1, XAF1, ZC3H12A, ZFYVE16, ZNF354B

Down-regulated or lower (497):
ABHD2, ABR, ACLY, ACSL1, ACTB, ACTG1, ACTR2, ACTR3, ADAM10, ADAM8, ADAM9, ADAMDEC1, ADAP2, AGAP3, AHNAK, AL513122, ALDH2, ALOX5, ANKH, ANPEP, AP1B1, AP1S2, AP2M1, APLP2, APOE,
APP, ARF1, ARHGDIB, ARL6IP1, ARL6IP5, ARPC1B, ARPC2, ARPC3, ARPC5, ARRB2, ASAH1, ASAP1, ATF5, ATP2A2, ATP2B1, ATP5F1A, ATP5F1B, ATP5MC3, ATP6AP2, ATP6V0C, ATP6V1A, AZIN1, B2M, BID, BLTP2,
BMP2K, BRI3, BTF3, BTG2, C1QC, C6orf62, CALHM2, CALM2, CALR, CAMK1, CANX, CAP1, CAPG, CAPRIN1, CAPZA1, CAPZA2, CAPZB, CCDC88A, CCT5, CCT6A, CD14, CD163, CD4, CD53, CD68,
CD74, CD81, CD84, CD9, CERS2, CHD4, CLEC5A, CLIC1, CLTC, CMTM3, CNBP, COLGALT1, COMT, CORO1A, CORO1C, COTL1, CRYBG1, CSF1R, CSK, CSRP1, CTNNB1, CTSA, CTSB, CTSC, CTSD,
CTSH, CTSK, CTSS, CTSZ, CXCL16, CYB561A3, CYBB, CYC1, CYFIP1, CYP1B1, CYRIB, CYTIP, DAPK1, DAZAP2, DDB1, DDOST, DDX17, DDX21, DDX3X, DDX5, DMXL2, DNAJB6, DNAJC5, DNASE2, DNM2,
DOCK10, DOCK2, DUSP6, EEF1A1, EEF2, EHBP1L1, EIF3A, EIF4B, EIF4G1, EIF4G2, EIF4H, EIF5A, ELL2, EMC10, ENG, ENO1, EPB41L3, EWSR1, F13A1, FASN, FCGR3A, FCGRT, FERMT3, FLII, FLNA,
FMNL1, FMNL3, FN1, FNDC3B, FPR3, FTL, FUCA1, G3BP1, GAA, GAL3ST4, GANAB, GAS7, GASK1B, GCLC, GLUD1, GNA12, GNAI2, GNAS, GNB1, GNB2, GNS, GPNMB, GPR68, GPR84, GPX1,
GRB2, GRK2, GRN, GSN, GTF2I, H2AZ1, HCK, HCLS1, HDGF, HERPUD1, HEXB, HIF1A, HK3, HLA-A, HLA-C, HLA-DPA1, HLA-DPB1, HLA-DQB1, HLA-DRA, HLA-DRB1, HLA-DRB5, HMGB1, HMGN2, HNMT, HNRNPA1,
HNRNPA2B1, HNRNPA3, HNRNPAB, HNRNPF, HNRNPH1, HNRNPK, HNRNPM, HNRNPR, HNRNPU, HSP90AA1, HSP90AB1, HSP90B1, HSPA1A, HSPA1B, HSPA5, HSPA8, HSPD1, HSPH1, HTRA1, HYOU1, ID2, IDH2, IFI30, IFNGR1, IFNGR2,
IL4I1, ILF3, IQGAP1, IRAK1, ITGA5, ITGAV, ITGB1, ITGB2, ITGB5, ITM2B, JDP2, KANK1, KCNAB2, KCTD12, KIAA0930, KIFC3, KPNB1, LACC1, LAIR1, LAMP1, LAMP2, LAPTM5, LARP1, LASP1, LCP1,
LDHA, LDHB, LGMN, LHFPL2, LIMS1, LIPA, LMNA, LPXN, LRP1, LSP1, LTA4H, LTBP2, LYN, LYZ, M6PR, MACF1, MACROH2A1, MAFB, MAN2B1, MAP7D1, MARCKS, MARCKSL1, MAT2A, MAZ, MBD4,
MBNL1, ME2, MERTK, MFSD1, MINK1, MITF, MLLT6, MMP14, MMP2, MOB1A, MORF4L1, MPEG1, MPP1, MRC2, MS4A7, MSN, MSR1, MT-ATP6, MT-CO1, MT-CO3, MT-CYB, MT-ND2, MT-ND4, MT-ND4L, MT-ND5,
MT-ND6, MYC, MYH9, MYL12A, MYL12B, MYO1F, MYO5A, MYOF, NBPF19, NCF1, NCKAP1L, NCOA4, NFE2L1, NFE2L2, NFKB1, NIBAN2, NOTCH2, NPC2, NPL, NPM1, NRP1, NT5DC2, NUCLEOLIN, OAZ1, OLFML2B,
OLR1, P2RY11, P4HB, PABPC1, PCBP1, PCBP2, PDCD6IP, PDIA3, PDIA4, PDIA6, PDLIM7, PEAK1, PFN1, PGAM1, PGK1, PICALM, PID1, PIK3AP1, PIK3R5, PKM, PLEC, PLEK, PLEKHO2, PLTP, PLXDC2,
PLXNB2, PLXNC1, PLXND1, PPP1R18, PPP1R9B, PPT1, PRDX3, PREX1, PRNP, PRPF8, PRRC2A, PSAP, PTGES3, PTGS1, PTMA, PTPN12, PTPRC, PTPRJ, PTTG1IP, QKI, QSOX1, RAB31, RAB5C, RAB7B, RAN,
RAP1A, RAPGEF1, RASA4, RASSF2, RBM3, RCC2, RHOA, RNF130, RNH1, RPL15, RPL9P8, RPN2, RTN4, S100A8, S100A9, SARAF, SAT1, SCARB2, SCD, SDC2, SDCBP, SDF4, SEC22B, SELENOP, SEMA4A,
SERBP1, SERP1, SERPINE1, SET, SF3B1, SFPQ, SGPL1, SH3BGRL, SH3BP1, SH3KBP1, SIRPA, SLC16A1, SLC16A3, SLC25A3, SLC25A5, SLC36A1, SLC37A2, SLC39A8, SLC43A2, SLC6A6, SLCO2B1, SNX2, SON, SPARC, SPG21,
SPI1, SPPL2A, SRSF2, SRSF7, SRXN1, SSH1, ST3GAL1, STAB1, STARD7, STEAP3, SUMO3, SYNCRIP, SYNGR2, TAGLN2, TBC1D9, TBC1D9B, TGFB1, TGFBI, TGFBR2, TGOLN2, TIMP2, TLN1, TLR2, TM9SF2, TM9SF3,
TMBIM6, TMED10, TMED9, TMEM119, TMEM176B, TMEM59, TMSB4X, TNC, TNFAIP8, TNS3, TPD52L2, TPM3, TPM4, TPP1, TPST1, TPT1, TRAF3, TRIM28, TRIM47, TRIP12, TTYH3, TUBA1B, TUBA1C, TUBB, TUBB4B,
TWF2, TXNIP, TYROBP, VASH1, VASP, VCP, VDAC1, VIM, VSIG4, WDR1, WDR11, WNK1, WNT5A, WTAP, YBX1, YWHAB, YWHAG, YWHAH, YWHAZ, ZFP36L1, ZMIZ1, ZYX

Gene list: Mycobacterium smegmatis Macrophage 4hr GSE67427
Study: GSE67427
